Gene list: CLEC11A
Species: Homo sapiens
Database: Harmonizome dataset LINCS L1000 CMAP CRISPR Knockout Consensus Signatures
Description: C-type lectin domain family 11, member A. This gene encodes a member of the C-type lectin superfamily. The encoded protein is a secreted sulfated glycoprotein and functions as a growth factor for primitive hematopoietic progenitor cells. An alternative splice variant has been described but its biological nature has not been determined. [provided by RefSeq, Jul 2008] (NCBI Entrez Gene Database, 6320)
Link: https://ncbi.nlm.nih.gov/gene/6320
Set type: gene perturbation
Association: gene-gene associations by differential expression of gene A following perturbation of gene B
Measurement: gene expression by L1000 assay

Increased expression (249):
FIS1, TPSAB1, EIF1AY, KDM5D, SSBP2, RPS4Y1, APOD, RNASE1, COLEC12, PMP22, TNFSF10, SPON2, SPRY1, DAPK1, CYB5A, EFNB2, FAM3C, PTP4A3, HOPX, NXN, HOXB2, EML3, PLAAT3, STK26, RAMP1,
RXRA, LGALS8, SCGB1D2, RGS2, LGR5, CXCL10, HMG20B, ACSL1, BMP4, CNN3, SMYD3, CCNG2, JCHAIN, PGGHG, DDX3Y, SFN, CHI3L1, TMSB15A, FAM30A, FGFR1, P4HTM, HPGD, IFI44L, FAM117A, GSTA4,
EMP3, RAB38, PLD3, ITGAM, TXLNA, ARHGAP29, NAPA, DNAJA3, RCAN2, ARHGEF12, OGT, GJA1, POLR2L, NFATC3, PILRB, SKIC2, SEPTIN10, ELOVL5, CPSF4, UCHL1, TCF4, GNA11, ITGA7, KANK2, MPC2,
DPP4, CAMK1, PLK2, DEPP1, CTSH, SKIC3, PERP, DCLK1, ATP5MF, IFI6, LAMP2, RHOD, CD9, MLPH, PPL, H2BC12, AGR2, KLK11, DUSP5, CDKN2A, KCTD5, GSAP, S100A2, EZH2, MET,
DEGS1, ANKRD10, KRT1, ASNS, MAGED1, PHLDA2, MLLT11, PFKM, FKBP11, DMPK, SLC1A3, PLCB3, CD320, FCER2, ALDH3A2, CLEC3B, ARL4A, TUBB2A, CST6, CTSK, PRUNE1, CASP10, BMI1, ENPP4, FBLN2,
TSKU, CXCL11, NAV3, FSTL1, REXO2, RBPMS, GPC4, PXN, SOX9, TRIO, ALOX5AP, KAZN, KIAA0930, BCHE, FBN2, ERBB3, HPGDS, B4GALT3, HDC, SH3BGRL, YBX3, ST18, PPIC, NNT, GLS,
RNPS1, CDK2AP1, PAXIP1, AKR1C3, AKR1B1, NAMPT, FBLN1, MTCL1, SSX1, CFTR, ALDH2, PLA1A, TWIST1, PDGFC, NPY, LDOC1, AHNAK2, RIT1, SULT1C2, TIMP3, LOXL1, PBXIP1, TSPAN12, TIMM22, DUSP14,
DSP, PMF1, PTN, NSUN5P1, GGA1, AZGP1, MYO6, DSC1, BRIX1, SFTPB, SDHAF3, ALOX5, TM7SF2, PSMD10, U2AF2, ABCC4, FCGR2B, ANAPC2, PYGL, DNMBP, RPRD2, CRY1, CNPY3, CDK19, POLR2J,
COMP, USP32P2, HNRNPH2, BSG, BIN1, WASL, MYO10, CHAC1, RAPGEF2, SDC3, NOTCH2NLA, PAGE4, LPAR1, CDO1, OSR2, SELENOP, COMMD3, EHD2, CCN3, TSPAN15, DCTN3, RNF19B, GTF2A2, CPB1, SPINK2,
CREB1, SERPINI1, ELN, DAAM2, MYB, AMDHD2, NVL, CCDC86, SP2, ENPP2, KRT17, FAM110B, FCGRT, CPM, CD164, SGMS1, IGFBP6, EMP1, CD151, IGF2R, RERE, DPM3, SERPINB9, C1QTNF3

Decreased expression (249):
CXCL12, ALCAM, S100P, MAGEA3, KYNU, ADD3, ROBO1, C7, TNFAIP3, SLC39A8, DAXX, RARRES1, NEBL, TFF1, TPBG, MPO, PEG3, HSPH1, LEFTY1, IFRD2, SPRR3, HS2ST1, MT1F, GUCY2C, SFRP1,
CRABP1, SERPINA1, P2RX5, NGRN, EIF5A, LXN, MAGEA12, PCSK1N, DLK1, ANXA1, BID, LMO2, MAL, PADI2, NUDT9, MT1HL1, HSPD1, ISG20, LINC00623, COG7, IL7R, PDIA3, CPE, SGK1, CYP4B1,
COLEC11, DHRS2, KRT13, KCNJ16, TFRC, CDH1, RNASET2, SLC22A4, POLR2I, THBS2, MMP9, MT1H, CNN1, FKBP5, CAST, XIC, PLLP, ACAA1, UCP2, GREB1, HEY1, DHRS3, ITM2C, PSCA, CBFB,
DDB2, PIGP, TGFA, LYZ, ERP44, SORL1, UGT2B28, KARS1, PITPNC1, WFDC1, SPARC, RBM34, PDE8B, MARCKS, MT2A, FBLN5, MSLN, ATP6V0B, ZYX, CD27, TMT1A, GNAS, BAMBI, AHCY, MKNK2,
PDE4B, FAM171A1, MUC5AC, PLPBP, ALDOA, COX4I1, PDE8A, SET, PROM1, CD200, NOLC1, QPRT, MFAP3L, KCNJ15, AQP3, FAIM, CARHSP1, CDKN1A, GABRP, FOSB, TCF21, EPRS1, EMP2, PRAME, THBD,
SLPI, SYK, CEBPD, NTRK2, SELL, FYB1, S100A7, DIAPH2, ATIC, CCNG1, SERPINA3, NLGN4X, XPNPEP1, MT1G, ARID4A, CDH2, SCNN1A, ADAT1, CX3CL1, TOMM20, BRCA1, MRPL19, TFPI2, ASCL1, PSMA7,
AZIN1, UBFD1, HSPA8, ATRAID, ETFB, ID1, KLRB1, KRT81, MMP12, ASAP1, ATP6V1H, GDI2, GOLGA8A, PHKG2, MYBL2, MALT1, NR2F2, ERLIN2, PDE2A, PIK3CD, ACTA2, EIF2S3, HYAL1, LAMP3, ESD,
FGFR2, PODXL, FKBP10, LGALS13, BLTP2, HBB, GNAQ, TRPS1, RCN2, PAK1, BAX, PRKD3, IMPDH2, CYRIA, ETS1, CLDN8, GSTM3, SLC18A1, RASSF2, ZNF165, TRIM14, RGS10, PPP1R16B, CELSR2, PAK2,
SLCO3A1, STK10, PTK2, PTPRN2, PAPPA, PLK1, RGS4, CHGB, RIPK2, HOMER1, DHTKD1, MLF1, USP11, PARM1, OSBPL11, UNC45A, IL6ST, PABPC4, INSR, SH3GL2, AVEN, HSD11B2, CFI, DUSP3, PRKACB,
FZD6, CRELD2, PTDSS1, DCUN1D1, ELF1, HAT1, SLC2A3, RAB21, HSBP1, PRKCQ, RCAN1, TSPYL5, AK4, VNN1, SLC5A6, PEBP1, B4GALT4, CFDP1, CSGALNACT1, EPCAM, ALPL, GNG5, SULT1A1, TFDP1
